Organism: Homo sapiens
Source: Enrichr library LINCS L1000 Chem Pert
Set type: genes differentially expressed after treatment with a drug or compound
Resource: https://clue.io/

Up-regulated or higher (44):
METRN, AKR1C3, ID2, EAPP, ADGRG6, KIF5C, TNFSF10, ASS1, ID3, TFPI, STOM, SCUBE2, NPR3, NEAT1, EML3, HMGB2, FGFR2, MAP7, IMPA2, BAMBI, PCP4, TMT1A, NAT1, ANXA9, SLC27A2,
VAV3, TPD52L1, RGS2, PDZK1IP1, PLAAT4, FGFR3, GATA3, CLIC3, NEBL, SATB1, HLA-DPB1, TSPAN13, PAPSS2, MFAP3L, TSC22D3, ID1, CIAO3, HOXC6, KCTD5

Down-regulated or lower (64):
- C5AR1 (complement C5a receptor 1)
- LAMB3 (laminin subunit beta 3)
- EREG (epiregulin)
- EGR1 (early growth response 1)
- NTRK2 (neurotrophic receptor tyrosine kinase 2)
- JUN (Jun proto-oncogene, AP-1 transcription factor subunit)
- UAP1 (UDP-N-acetylglucosamine pyrophosphorylase 1)
- BHLHE40 (basic helix-loop-helix family member e40)
- STX1A (syntaxin 1A)
- CST1 (cystatin SN)
- CLC (Charcot-Leyden crystal galectin)
- PLAUR (plasminogen activator, urokinase receptor)
- PHLDA2 (pleckstrin homology like domain family A member 2)
- IER3 (immediate early response 3)
- PTHLH (parathyroid hormone like hormone)
- ANXA3 (annexin A3)
- RNASE3 (ribonuclease A family member 3)
- ENOPH1 (enolase-phosphatase 1)
- RGCC (regulator of cell cycle)
- EGR3 (early growth response 3)
- NT5E (5'-nucleotidase ecto)
- FHL2 (four and a half LIM domains 2)
- LAMC2 (laminin subunit gamma 2)
- EGR2 (early growth response 2)
- MSLN (mesothelin)
- EIF4A1 (eukaryotic translation initiation factor 4A1)
- SPP1 (secreted phosphoprotein 1)
- TRIB2 (tribbles pseudokinase 2)
- SOX9 (SRY-box transcription factor 9)
- PHLDA1 (pleckstrin homology like domain family A member 1)
- SFRP4 (secreted frizzled related protein 4)
- SPRED2 (sprouty related EVH1 domain containing 2)
- ETV5 (ETS variant transcription factor 5)
- DUSP4 (dual specificity phosphatase 4)
- MSX1 (msh homeobox 1)
- CCND1 (cyclin D1)
- SDC4 (syndecan 4)
- SPRY4 (sprouty RTK signaling antagonist 4)
- SCGB2A1 (secretoglobin family 2A member 1)
- MYC (MYC proto-oncogene, bHLH transcription factor)
- DUSP6 (dual specificity phosphatase 6)
- AREG (amphiregulin)
- TNIP1 (TNFAIP3 interacting protein 1)
- SPRY2 (sprouty RTK signaling antagonist 2)
- MAFF (MAF bZIP transcription factor F)
- CCL20 (C-C motif chemokine ligand 20)
- DKK3 (dickkopf Wnt signaling pathway inhibitor 3)
- LOC100505650
- G0S2 (G0/G1 switch 2)
- PDGFA (platelet derived growth factor subunit A)
- EPHA2 (EPH receptor A2)
- GUSBP3 (GUSB pseudogene 3)
- A2M (alpha-2-macroglobulin)
- CAMK2N1 (calcium/calmodulin dependent protein kinase II inhibitor 1)
- IL1B (interleukin 1 beta)
- HMGA2 (high mobility group AT-hook 2)
- SERPINF1 (serpin family F member 1)
- ELP1 (elongator acetyltransferase complex subunit 1)
- LDLR (low density lipoprotein receptor)
- KCNN4 (potassium calcium-activated channel subfamily N member 4)
- FOSL1 (FOS like 1, AP-1 transcription factor subunit)
- TM4SF1 (transmembrane 4 L six family member 1)
- ANKRD36B (ankyrin repeat domain 36B)
- ZFP36L1 (ZFP36 like 1 zinc finger CCCH-type)

Set: LJP005 MCF10A 3H-erlotinib-0.37
